CPC006 HT29 6H-px12-30.0
Homo sapiens, Enrichr library LINCS L1000 Chem Pert

Set type: genes differentially expressed after treatment with a drug or compound
Resource: https://clue.io/

Up-regulated or higher (19):
PTK2B, ATP2B2, PLXDC1, CCN2, SSTR3, EDA2R, ATP2B1, NQO2, JPT2, CDC40, PLXNA1, P4HTM, KERA, RPL31, DNAH9, SH3BP5, HTR3A, APOE, CCL18

Down-regulated or lower (20):
- KDSR (3-ketodihydrosphingosine reductase)
- EHD1 (EH domain containing 1)
- ADK (adenosine kinase)
- TMEM97 (transmembrane protein 97)
- ANK2 (ankyrin 2)
- ABCC6 (ATP binding cassette subfamily C member 6)
- DPY19L2P2 (DPY19L2 pseudogene 2)
- HOXB8 (homeobox B8)
- HNRNPH2 (heterogeneous nuclear ribonucleoprotein H2)
- NOS3 (nitric oxide synthase 3)
- FMO2 (flavin containing dimethylaniline monoxygenase 2)
- CDC42BPA (CDC42 binding protein kinase alpha)
- CTTN (cortactin)
- BICD1 (BICD cargo adaptor 1)
- NPRL2 (NPR2 like, GATOR1 complex subunit)
- DAXX (death domain associated protein)
- HSPG2 (heparan sulfate proteoglycan 2)
- AURKA (aurora kinase A)
- ADGRB3 (adhesion G protein-coupled receptor B3)
- BCAR3 (BCAR3 adaptor protein, NSP family member)
